Gene list: Indacaterol (maleate)_COLO 205
Species: Homo sapiens
Database: Harmonizome dataset Tahoe Therapeutics Tahoe 100M Perturbation Atlas
Description: Indacaterol (maleate) perturbation in COLO 205 cell line (Tahoe Therapeutics)
Set type: drug perturbation
Association: gene-drug perturbation associations by differential expression of gene following drug perturbation
Measurement: gene expression by RNA-seq

Increased expression (100):
- BTBD9 (BTB domain containing 9)
- DSCAM (DS cell adhesion molecule)
- NRIP1 (nuclear receptor interacting protein 1)
- MAN1A1 (mannosidase alpha class 1A member 1)
- IFNGR1 (interferon gamma receptor 1)
- RNF43 (ring finger protein 43)
- PTBP3 (polypyrimidine tract binding protein 3)
- B4GALT5 (beta-1,4-galactosyltransferase 5)
- ZMYM2 (zinc finger MYM-type containing 2)
- PRELID2 (PRELI domain containing 2)
- CPEB4 (cytoplasmic polyadenylation element binding protein 4)
- SNTB1 (syntrophin beta 1)
- UTY (ubiquitously transcribed tetratricopeptide repeat containing, Y-linked)
- FNIP1 (folliculin interacting protein 1)
- SCD (stearoyl-CoA desaturase)
- SREBF2 (sterol regulatory element binding transcription factor 2)
- P4HA1 (prolyl 4-hydroxylase subunit alpha 1)
- USP54 (ubiquitin specific peptidase 54)
- PHF3 (PHD finger protein 3)
- MCTP2 (multiple C2 and transmembrane domain containing 2)
- PHC3 (polyhomeotic homolog 3)
- PTEN (phosphatase and tensin homolog)
- TC2N (tandem C2 domains, nuclear)
- ARGLU1 (arginine and glutamate rich 1)
- DENND4C (DENN domain containing 4C)
- OGA (O-GlcNAcase)
- CD46 (CD46 molecule)
- RBM26 (RNA binding motif protein 26)
- RASSF6 (Ras association domain family member 6)
- EHF (ETS homologous factor)
- HIF1A (hypoxia inducible factor 1 subunit alpha)
- SPRED1 (sprouty related EVH1 domain containing 1)
- FHIP1A (FHF complex subunit HOOK interacting protein 1A)
- PJA2 (praja ring finger ubiquitin ligase 2)
- PDZD8 (PDZ domain containing 8)
- MINDY2 (MINDY lysine 48 deubiquitinase 2)
- RABGAP1 (RAB GTPase activating protein 1)
- STARD4 (StAR related lipid transfer domain containing 4)
- RNF149 (ring finger protein 149)
- MBOAT2 (membrane bound glycerophospholipid O-acyltransferase 2)
- KCNK1 (potassium two pore domain channel subfamily K member 1)
- USPL1 (ubiquitin specific peptidase like 1)
- MGAT5 (alpha-1,6-mannosylglycoprotein 6-beta-N-acetylglucosaminyltransferase)
- ZDHHC20 (zDHHC palmitoyltransferase 20)
- SLC12A2 (solute carrier family 12 member 2)
- CCDC14 (coiled-coil domain containing 14)
- TENT2 (terminal nucleotidyltransferase 2)
- MAGI3 (membrane associated guanylate kinase, WW and PDZ domain containing 3)
- IL20RA (interleukin 20 receptor subunit alpha)
- USP3 (ubiquitin specific peptidase 3)
- SEC22A (SEC22 homolog A, vesicle trafficking protein)
- TJP2 (tight junction protein 2)
- ZNF160 (zinc finger protein 160)
- GBE1 (1,4-alpha-glucan branching enzyme 1)
- LCOR (ligand dependent nuclear receptor corepressor)
- UBR2 (ubiquitin protein ligase E3 component n-recognin 2)
- GRK3 (G protein-coupled receptor kinase 3)
- PUM2 (pumilio RNA binding family member 2)
- TMEM62 (transmembrane protein 62)
- TOP2A (DNA topoisomerase II alpha)
- GPCPD1 (glycerophosphocholine phosphodiesterase 1)
- TAF8 (TATA-box binding protein associated factor 8)
- RHOBTB3 (Rho related BTB domain containing 3)
- ARHGEF12 (Rho guanine nucleotide exchange factor 12)
- SPRED2 (sprouty related EVH1 domain containing 2)
- RALGAPA2 (Ral GTPase activating protein catalytic subunit alpha 2)
- RPRD2 (regulation of nuclear pre-mRNA domain containing 2)
- PDK3 (pyruvate dehydrogenase kinase 3)
- SUCO (SUN domain containing ossification factor)
- ETNK1 (ethanolamine kinase 1)
- MAP3K1 (mitogen-activated protein kinase kinase kinase 1)
- TNRC6A (trinucleotide repeat containing adaptor 6A)
- DIAPH3 (diaphanous related formin 3)
- TBPL1 (TATA-box binding protein like 1)
- LHFPL2 (LHFPL tetraspan subfamily member 2)
- OGT (O-linked N-acetylglucosamine (GlcNAc) transferase)
- KIF16B (kinesin family member 16B)
- ARRDC3 (arrestin domain containing 3)
- PCCA (propionyl-CoA carboxylase subunit alpha)
- ARHGAP32 (Rho GTPase activating protein 32)
- COG6 (component of oligomeric golgi complex 6)
- EIF4B (eukaryotic translation initiation factor 4B)
- UBR5 (ubiquitin protein ligase E3 component n-recognin 5)
- ANLN (anillin, actin binding protein)
- HS2ST1 (heparan sulfate 2-O-sulfotransferase 1)
- MEIS2 (Meis homeobox 2)
- ESYT2 (extended synaptotagmin 2)
- TGFBR2 (transforming growth factor beta receptor 2)
- ZMYND8 (zinc finger MYND-type containing 8)
- STK24 (serine/threonine kinase 24)
- SP3 (Sp3 transcription factor)
- XPO1 (exportin 1)
- LRRC1 (leucine rich repeat containing 1)
- HELZ (helicase with zinc finger)
- WDFY3 (WD repeat and FYVE domain containing 3)
- MECOM (MDS1 and EVI1 complex locus)
- RAPH1 (Ras association (RalGDS/AF-6) and pleckstrin homology domains 1)
- FKBP9 (FKBP prolyl isomerase 9)
- TUBGCP3 (tubulin gamma complex component 3)
- STEAP2 (STEAP2 metalloreductase)

Decreased expression (100):
TPT1, GAPDH, PTMA, ANXA2, LCN2, EGR1, EPSTI1, RNF213, FTL, HLA-B, AREG, INTS6, LYZ, PKM, B2M, STAT1, ACTG1, SP100, IFI6, IFI27, LMO7, RAB7A, PERP, TMSB10, RPS6,
RPL35A, MX1, MX2, LOC102724023, HSP90AA1, EZR, RPL23, GMDS, C6orf132, GCLC, EIF1, PABPC1, XAF1, NDRG1, RPLP1, P4HB, RIGI, HLA-C, RPS8, MCL1, SQSTM1, PLA2G2A, ZSWIM6, PARP14, EIF2AK2,
MT2A, UBC, NFAT5, VCL, RPL19, HLA-A, EXT1, POTEF, FTH1, SYNE2, ENO1, RPL34, RPL31, RPS3, IGFBP3, S100A6, IFIT3, HLA-E, LOC112694756, S100A10, IFITM3, JUN, RPS24, HSPA5, MYO1E,
TM4SF1, RPL11, AKAP13, SLC38A1, NT5C3A, HSP90B1, KRT19, RPLP0, RPL9, RPS29, VDAC1, HCN1, RPS19, DNAJC15, ARIH1, TPI1, RPL37A, TJP1, TM4SF19, ZNF292, RPS13, DSTN, PARD3, LDHA, RPL37
